# Retinol Dehydrogenase 10 Visual GSE86442 1

Organism: Mus musculus
Source: Enrichr library RNAseq Automatic GEO Signatures Mouse
Set type: genes differentially expressed between conditions of a GEO RNA-seq study

Up-regulated or higher (250):
Ank, Tcta, Bub1b, Kdm1b, Ap1s3, Ipo4, Iqsec3, Hsd3b2, Prickle2, Sphkap, Cdcp3, Rpl14-ps1, Pygm, Hspa5, Tasp1, Rev3l, Glo1, Orai1, AC139131.1, Prkaa2, Nhlrc2, A930003A15Rik, Cdh12, Epha10, Gpat3,
Mtcl2, Sorbs2, Chd7, Alg10, Pola1, Otud7a, Ift80, Arhgap27, Rdh11, Tpk1, A930009A15Rik, Plaat1, Nr6a1, Cuedc1, Cngb3, Ndnf, Limch1, Dag1, Fmn1, Pik3ap1, Tuft1, Gm12715, Gm20431, Me2, Dusp22,
Mideas, Lrit3, Gm38356, Pde8a, Grik1, Slc8a3, Cckbr, Gm37102, Pde6h, Ptpn13, Ago4, Enox1, Lats2, Klhl24, Slc1a2, Klf3, Prmt8, Pcm1, Gm17132, Smug1, Sorbs1, Tenm3, Reln, Zfp804b, Fry,
Sptssa, Gem, Chrna7, Zfp704, Hs2st1, Gnb3, Idi1-ps1, Frmd3, Adcy2, Gm42927, Ca2, Pcdh15, Gm26992, Foxn3, Gnat2, Ncoa4, Hs3st5, Igdcc3, Lgr5, Adrb1, Vps8, Ppfia2, St18, Nrn1l, Fam135b,
Osbpl6, GM21897, Lurap1l, Nyap2, Tmem181b-ps, Pde4dip, Megf9, Opn1sw, Tmod2, Lca5, Acly, Plxna2, Cadm3, Slc24a4, Nav3, Ece1, Ap2m1-ps, Tspan9, Gm7887, Apbb1, Fam114a2, Fads2, Sms-ps, Pth1r, Vmn2r55,
H2ac25, Mylk, Zdhhc14, Jmjd1c, Gabrb3, Ctbp2, Zeb2, Akap11, Itgb8, Pcdhb16, Epb41l1, Bcr, Srl, Lrfn2, Slc38a1, Ampd2, Gm28374, Otop3, Pvr, Gm2058, Cflar, Cfap61, Rest, Sertm2, Rnf152,
Dennd1b, Ncam2, Pde6c, Nr2e3, Nrcam, St6galnac5, Tmem164, Clcn3, Gulo, Enpp2, Tcea1-ps1, Smim13, Traf3ip2, Tex26, Ccdc175, Fam185a, Cit, Ccdc60, Galnt13, Elovl2, Usp46, Daam1, Pign, Ttc9c, Pard6b,
Zfp871, Foxp4, Galnt10, Jam3, Cntn4, Ptprg, Mest, Zfp608, Idh3a, St13, Rasa2, Lamc1, Slc25a33, Mtmr1, Arap1, Pcdhac2, Napb, Tnr, Gngt2, Chrna5, Ccdc136, Gabarap, Qsox1, Hlcs, Bcat1,
Trpm1, Lhx4, Gm9195, Bccip, Sptb, Focad, Reg2, Svip, Slc8a1, Eif4a-ps4, Nhlrc1, Zfp488, Acsl1, Wdr41, Kcnma1, Tomm20, Mib1, Kif13a, Tmem132d, Clca1, Kcnh6, Lrrc8b, Gm10803, Eif1a, Hr,
Psd3, Crym, Camsap2, Stxbp5, Gpam, Prdm1, Slc4a10, Aff4, Nalcn, Arhgdib, Flna, Olfm1, Rnf180, Ppef1, Tmem26, Dph1, Pdha1, Negr1, Zkscan1, Lrtm1, Thsd7a, Slc35g1, Cdt1, Nyx, Bach2

Down-regulated or lower (250):
A930004D18Rik, Abca4, Abhd14a, Acaa1a, Ackr1, Adcy6, Alpl, Amer1, Ap2a2, Apobec2, Aqp1, Arhgap10, Arl4a, Arl4d, Atp2b4, B4galt1, B4galt2, Bbs7, BC025920, Brca2, C2cd5, Cabp4, Cacng2, Camk1d, Camk2n1,
Card19, Cc2d2a, Ccdc180, Ccdc24, Ccdc87, Ccn4, Ccna2, Ccnd3, Cd300lg, Cd46, Cdan1, Cdk15, Cep164, Cfap184, Cfp, Chst3, Ciart, Cilk1, Cnga1, Col20a1, Col26a1, Col4a4, Col5a1, Cpm, Crb2,
Crtc3, Ctxn1, Dgke, Dhrs3, Dmtf1l, Dnaja4, Dnajc28, Dock8, Dpysl2, Dusp7, Edem2, Epas1, Erdr1x, Ext1, Fam110a, Fam3c, Fhip1a, Frmpd2, Galnt4, Gdf1, Gins2, Glb1l2, GM10038, Gm10563, Gm10600,
Gm11960, Gm14308, Gm14735, Gm15185, GM21967, GM29236, Gm29427, Gm3532, Gm3650, Gm3755, Gm42785, Gm42857, Gm4750, Gm5460, Gm8956, Gm9385, Gnaz, Gngt1, Gp1bb, Grtp1, Gucd1, H1f2, H2bc4, H2bc6, H3c14,
H4c16, Hcls1, Hdc, Hmgb2, Igip, Igsf9, Jag1, Jrkl, Katnip, Kcnj14, Kifc1, Kirrel1, Kpna2, Krt18, Nrl, Lpin1, Lrig1, Lrp2, Lrpprc, Lrrc27, Ly6m, Macir, Mafb, Mapk1ip1, Mapre3,
Mast2, Mfsd2b, Mid1, Mknk1, Mpdz, Mrgprc2-ps, mt-Nd3, mt-Nd4, mt-Nd6, Mta2, Muc6, Mylk4, Myo7a, Nfasc, Nhsl3, Nipal1, Nrk, Nxnl1, Nxnl2, Osbpl8, Ovgp1, Pak5, Pcbp2, Pcp4l1, Pcsk4,
Pde6g, Pdia5, Peli3, Pex5l, Phex, Phyhd1, Pigm, Pip4k2c, Pla2r1, Plekha2, Plekhf2, Plekhg3, Pmm1, Pnrc1, Polg2, Pou2f2, Prdm9, Prkn, Prok1, Prph2, Prrt1, Psd, Ptpru, Rabgef1, Ramp3,
Ranbp6, Raph1, Reep6, Rhbdf2, Rhbdl3, Ric8b, Rnf123, Rnf207, Rom1, Rps15a-ps5, Rps27rt, Rrp1b, Scn4a, Sdc3, Sec14l2, Selenbp1, Sema3f, Sema6c, Semp2l1, Sephs2, Serpinc1, Sh2d1a, Sh2d5, Shank1, Skida1,
Slc16a6, Slc24a1, Slc25a19, Slc26a2, Slc46a1, Slco4a1, Slx1b, Smpd2, Spag5, Spata1, Spef1, St3gal1, St6galnac2, Stard10, Stard7, Stc1, Stk17b, Styx-ps, Susd3, Syne2, Synm, Taf4b, Taok3, Tbcc, Tcp11,
Tdrd7, Tgm4, Timm44, Tlcd3b, Tmem108, Tmem191, Tmlhe, Traf3ip3, Trex1, Trib2, Tyro3, Ubtd1, Uckl1, Unc119, Usp17la, Wnt9b, Yod1, Ypel2, Zan, Zcchc7, Zfp1009, Zfp607b, Zfp692, Zfyve28, Zscan29

Study: GSE86442
